Organism: Homo sapiens
Source: Enrichr library LINCS L1000 Chem Pert
Set type: genes differentially expressed after treatment with a drug or compound
Resource: https://clue.io/

Up-regulated or higher (218):
DKK3, PROM1, BZW1, STK10, TGFB2, TAF9B, IFT74, DST, FBXL12, PGM1, ITSN1, CDKL3, TFCP2, GNAQ, ALDOB, GLO1, DNMT3L, PAGR1, KLHL35, BTF3P11, GOLGA1, GNB1, FZD4, PNLIPRP2, CACNA1D,
KIF18B, AFF1, CPNE3, ALDH7A1, PCDH1, RAB3GAP2, GTF2H3, CA12, ITGA8, FBXO24, STIMATE, ATP6V1D, CCDC144A, GK, VCAM1, CAMKK2, NUDCD3, FRMPD1, HERC6, CD8B, DUSP1, EXOC7, ELK1, EMG1, EPHA3,
EIF2D, CCNA1, KAZN, APBA1, NUP188, PRUNE1, HSP90AA1, PPIG, IRS1, CLCN7, PMPCA, EIF3A, TCP10L3, WSB1, BNIP3, CLTA, BHMT2, TGFBR2, FOSL2, DHRS12, NPAS1, CACNA1F, AGRN, GRTP1, TRIM2,
CHRDL1, MAP3K4, CMPK1, DDX52, IL17RC, TMEM156, PLS1, IL25, RRAGA, MTERF3, ARL4C, DR1, DDX42, NR2F6, CD2BP2, PIN1P1, COL1A1, AKR1C2, RARB, EPRS1, DYRK1A, GTF2E2, NABP1, NOLC1, FAS,
ANKRA2, NABP2, CDKN1C, DNAH3, CDKN2A, KIF18A, ALOX15, ERBB3, APOE, CNNM3, IMP4, TGM2, ATP6V1F, ASRGL1, GNAI3, CRAT, COL18A1, SSBP2, DBR1, NR0B1, GRM1, AKR1C3, TEDC2, DMAC2, PTPRC,
ZNF586, CXCL3, ALAD, ACOX1, NEU2, ITPK1, ZNF512B, CBFA2T2, COPZ2, BLTP2, CCKBR, MXI1, GHR, FUT1, CREG1, NPHS1, ESRRA, FYN, SEPTIN6, BATF, CHCHD7, ADCK2, ARHGAP28, HFE, KIR3DL1,
C6orf62, CREBL2, NOTCH1, CFH, NUDT21, NRP2, ALMS1, ST3GAL6, C9ORF38, LAP3, RIPOR1, COPS8, DGCR8, DSG2, FBXO42, AKAP1, ASIP, C1QA, FGF7, CALCRL, CYP11A1, CRISP1, NAXD, ABRAXAS2, GNB5,
ETV2, CDO1, DMTN, FAM182B, IFI44L, POGLUT2, C1QB, CASQ2, NSG2, XIST, CAPN9, APBB2, GADD45A, ATXN2L, BAP1, ANK2, CCND1, DLGAP2, BBS1, ART1, AKAP8L, NR0B2, CCNA2, LDAH, ACADL,
AGFG2, ARHGAP29, TAF7L, REEP4, CORO1A, PRKCQ, EDNRA, C6orf120, HLA-C, MLLT11, MCOLN1, ITGB3, RGS9, LFNG, NPY, CRH, H2AX, AKAP7

Down-regulated or lower (179):
AASDHPPT ABHD6 ABL2 ACSBG1 ACTR2 ACYP2 ADAM12 ADH5 ADM ADRA2A ADRA2B ADRB3 ADSL AGK AHR AIMP2 AKR1C1 AKT3 ALMS1 ALX3 ALX4 AMACR AMD1 ANXA2P3 ARHGAP25
ARHGAP26 ARHGAP33 ARID5B ARL1 ARL3 ATP2C1 ATP6V1C1 ATP6V1D ATP9A ATRAID ATXN1 B3GALT1 BAHCC1 BBIP1 BHLHE40 BIRC3 BLK BNIP3L BPHL C10orf88 C2 CACNG2 CALY CASP3 CASP6
CBS CBX3 CCHCR1 CD207 CD52 CD6 CDC14A CDK5RAP3 CDV3 CHD3 CHL1 CISD1 CLEC7A CLIC3 CLN3 COA1 COPS2 CPSF7 CROCC CSPG5 CUL9 CYP2A7P1 CYP3A4 CYTH2 DAXX
DCAF8 DCLK2 DDX3X DIP2C DKK3 DMAC2L DNAH17 DNAI2 DNAJC4 DOCK6 DYRK1B EFCAB14 EIF4A1 EIF5A ELAVL1 ELF5 EPHA3 EPHB1 EPO ERAP1 EXOSC4 FAM107A FAM149B1 FAM153A FASLG
FBN1 FBXO28 FDFT1 FERMT2 FGA FHL2 FHL3 FKBP4 FOXG1 FPGT FTSJ1 GABRR2 GAPDH GGCX GNPDA1 GPHN GPR137 GRB10 GRIN1 H2AC8 H3C8 HBB HFE HINFP HLA-DMA
HMG20B HNRNPA3P1 HS3ST1 HSP90AB1 HSPB1 HTR3A IFNA14 IL1A IL4R JMJD6 JPT2 KCNA6 KCND3 KNG1 LINC00574 LINC01565 LPCAT4 LPGAT1 LYRM1 MAPKAPK2 METRN METTL4 MSH6 NIPSNAP1 NOC2L
NOSIP NRAS NUS1P3 NUSAP1 P3H2 PARP1 PCM1 POP4 PPIA PPP1CA PRR15L PTPN1 RAC2 RECK RFX5 RPAP1 RUVBL1 SESN1 SH3BP5 TCERG1 TEX264 TFEB TMCO1 TNPO2 TSR3
TXNL4B UBE2L6 VPS72 ZNF232

Gene set: CPC012 A375 6H-BRD-K13810148-10.0
